Organism: Mus musculus (genes given as human orthologs)
Source: Harmonizome dataset RummaGEO Gene Perturbation Signatures
Set type: gene perturbation
Association: gene-gene perturbation associations by differential expression of genes across RNA-seq samples from NCBI GEO
Measurement: gene expression by RNA-seq

Increased expression (27):
ABCC6, ASIC5, ATP6V0D2, AUNIP, B3GALNT1, BRD3, C10orf71, C8orf48, CIMAP3, CIP2A, DUOX2, EIF2AK2, FES, HERC6, JAKMIP1, KCNA1, LDB1, NEUROD2, NNT, OCA2, SLC16A14, SLC34A1, ST18, TBC1D24, TIMELESS,
TYMP, WDFY1

Decreased expression (33):
AKTIP APOA4 ATP6V1E2 BRCC3 C4orf33 CA3 CAPN2 CAPZA1 CCT5 CIAO2A CMAS COPG1 FGF2 FMO5 GPT2 IDE MFSD8 MME NALF1 NAP1L1 PNPT1 RBP4 RPS3A RXFP3 SFRP2
SLC25A5 SNCA SPATA19 TFG TMEM254 TRIM40 UBE2N VMP1

Gene list: GSE180575_1_v_0_fmo5_mouse
wt liver strain background c57bl/6 wild type vs fmo5( / ) ko liver strain background c57bl/6 (RummaGEO, )
Study: GSE180575
Link: https://rummageo.com/term-search?q=GSE180575
